Suppressed myc transformation activated target, PMC4889588 (Table1)
Homo sapiens, Enrichr library Table Mining of CRISPR Studies

Study: PMC4889588
Set type: hits from tables of published CRISPR screens

Genes (29):
BASP1, BMP7, CCNB1, CCND2, CCNE1, CDC25A, CDCA7, CDK4, CDT1, DNPH1, E2F1, EMP1, JAG2, MCL1, MTA1, NDRG1, NDUFAF2, NPM1, ODC, P32, PIN1, PLAC8, PRDM11, PRDX3, PRMT5,
REPIN1, SPP1, THBS1, TXNIP
